Organism: Homo sapiens
Source: Enrichr library LINCS L1000 Chem Pert
Set type: genes differentially expressed after treatment with a drug or compound
Resource: https://clue.io/

Up-regulated or higher (92):
- GOLGA1 (golgin A1)
- CMPK1 (cytidine/uridine monophosphate kinase 1)
- ZNF586 (zinc finger protein 586)
- EPOR (erythropoietin receptor)
- CHD9 (chromodomain helicase DNA binding protein 9)
- AKR1C2 (aldo-keto reductase family 1 member C2)
- AFF1 (ALF transcription elongation factor 1)
- LAMA3 (laminin subunit alpha 3)
- SLC5A6 (solute carrier family 5 member 6)
- CALM1 (calmodulin 1)
- EPS8L1 (EPS8 signaling adaptor L1)
- BCL2 (BCL2 apoptosis regulator)
- ITCH (itchy E3 ubiquitin protein ligase)
- ATIC (5-aminoimidazole-4-carboxamide ribonucleotide formyltransferase/IMP cyclohydrolase)
- C6orf120 (chromosome 6 open reading frame 120)
- FRS3 (fibroblast growth factor receptor substrate 3)
- IKBKB (inhibitor of nuclear factor kappa B kinase subunit beta)
- DR1 (down-regulator of transcription 1)
- ADAM17 (ADAM metallopeptidase domain 17)
- COPZ1 (coat protein complex I subunit zeta 1)
- CREBL2 (cAMP responsive element binding protein like 2)
- NFKB2 (nuclear factor kappa B subunit 2)
- PIK3R3 (phosphoinositide-3-kinase regulatory subunit 3)
- KYAT3 (kynurenine aminotransferase 3)
- CDK10 (cyclin dependent kinase 10)
- ABCG4 (ATP binding cassette subfamily G member 4)
- MAP3K4 (mitogen-activated protein kinase kinase kinase 4)
- CHIT1 (chitinase 1)
- C1QB (complement C1q B chain)
- LETM1 (leucine zipper and EF-hand containing transmembrane protein 1)
- PLXND1 (plexin D1)
- ADCY2 (adenylate cyclase 2)
- HPRT1 (hypoxanthine phosphoribosyltransferase 1)
- HADHA (hydroxyacyl-CoA dehydrogenase trifunctional multienzyme complex subunit alpha)
- RIPOR1 (RHO family interacting cell polarization regulator 1)
- DLEC1 (DLEC1 cilia and flagella associated protein)
- BAP1 (BRCA1 associated deubiquitinase 1)
- CDK13 (cyclin dependent kinase 13)
- CIB2 (calcium and integrin binding family member 2)
- CGREF1 (cell growth regulator with EF-hand domain 1)
- STUM (stum, mechanosensory transduction mediator homolog)
- HNRNPH2 (heterogeneous nuclear ribonucleoprotein H2)
- OLFML2B (olfactomedin like 2B)
- ALDH7A1 (aldehyde dehydrogenase 7 family member A1)
- ARL4C (ARF like GTPase 4C)
- APOA1 (apolipoprotein A1)
- C9ORF38
- CPNE3 (copine 3)
- ALOX15B (arachidonate 15-lipoxygenase type B)
- ACAT2 (acetyl-CoA acetyltransferase 2)
- MINDY1 (MINDY lysine 48 deubiquitinase 1)
- SMC1A (structural maintenance of chromosomes 1A)
- TBC1D1 (TBC1 domain family member 1)
- CACNA1D (calcium voltage-gated channel subunit alpha1 D)
- NFE2L2 (NFE2 like bZIP transcription factor 2)
- GPR31 (G protein-coupled receptor 31)
- BMP15 (bone morphogenetic protein 15)
- CLASP2 (cytoplasmic linker associated protein 2)
- NOL3 (nucleolar protein 3)
- GNAQ (G protein subunit alpha q)
- ACAA2 (acetyl-CoA acyltransferase 2)
- CHMP6 (charged multivesicular body protein 6)
- BHMT2 (betaine--homocysteine S-methyltransferase 2)
- RAB11B (RAB11B, member RAS oncogene family)
- HMCES (5-hydroxymethylcytosine binding, ES cell specific)
- AGL (amylo-alpha-1,6-glucosidase and 4-alpha-glucanotransferase)
- ATP6V0E1 (ATPase H+ transporting V0 subunit e1)
- FOXJ2 (forkhead box J2)
- ARHGAP29 (Rho GTPase activating protein 29)
- C2CD3 (C2 domain containing 3 centriole elongation regulator)
- CDKN2A (cyclin dependent kinase inhibitor 2A)
- CA5BP1 (carbonic anhydrase 5B pseudogene 1)
- CAV2 (caveolin 2)
- HMGCR (3-hydroxy-3-methylglutaryl-CoA reductase)
- AKAP9 (A-kinase anchoring protein 9)
- CACNB2 (calcium voltage-gated channel auxiliary subunit beta 2)
- C1QA (complement C1q A chain)
- BFSP2 (beaded filament structural protein 2)
- ATG9A (autophagy related 9A)
- PTPN21 (protein tyrosine phosphatase non-receptor type 21)
- DNMT3L (DNA methyltransferase 3 like)
- CPED1 (cadherin like and PC-esterase domain containing 1)
- CAV1 (caveolin 1)
- EDA (ectodysplasin A)
- FRS2 (fibroblast growth factor receptor substrate 2)
- ELP4 (elongator acetyltransferase complex subunit 4)
- FBXO2 (F-box protein 2)
- BZW1 (basic leucine zipper and W2 domains 1)
- FXYD5 (FXYD domain containing ion transport regulator 5)
- KLF6 (KLF transcription factor 6)
- ABCA4 (ATP binding cassette subfamily A member 4)
- ASIC2 (acid sensing ion channel subunit 2)

Down-regulated or lower (161):
AASDHPPT, ABCE1, ABI2, ACO2, ACSL5, ACTR5, ACYP2, ADCK2, ADSL, AGAP2, AICDA, AJAP1, ALDH1A3, ALDH3A2, AMN, ANK1, AP3S2, APAF1, API5, APOBEC3G, ARHGAP32, ARHGAP33, ARL6IP4, ARPP19, ASGR2,
ATP6V0C, ATP6V1C1, ATP8B2, BCAM, BEX4, BHLHE40, BICD2, BMP4, BORA, BRD4, BTBD3, BTBD7, CACYBP, CAD, CALB2, CALM1, CALY, CASC3, CASP6, CAST, CBLB, CCDC170, CCNH, CCNT2, CD207,
CDC42BPA, CDHR1, CDK16, CFLAR, CHD4, CIRBP, CLCNKB, CLEC7A, CLTB, COL10A1, COL1A1, COX5A, CR2, CREB1, CRISP3, CRK, CRYZ, CSGALNACT2, CTNND1, CYP1A1, CYTH2, DAB1, DDX17, DICER1, DKK3,
EIF1AX, EIF5A, EMC8, EPB41L1, EPHX2, ERLIN1, ETHE1, FABP3, FAM13A, FBLN1, FBXO38, FERMT2, FGA, FOXM1, FOXN2, GABRR2, GAL, GAPDH, GAPVD1, GEMIN4, GFPT1, H2BC12, HAX1, HBB, HCFC2,
HMG20B, ID4, IER3, IER3IP1, IFNA14, IGF2R, IL12A, IL22RA1, ILK, KCNA6, KDM4A, KIFBP, LINC00574, LOC145678, MAB21L1, MAP4, MFNG, MSH6, MTFR1, MYO10, NAV2, NPAS2, NPR2, NR3C1, NTRK3,
NUCB1, NUP153, NUP62, OXA1L, PARD3, PPFIBP2, PPIA, PPID, PPP2R5B, PPP2R5D, PPP4C, PRDX2, PRLR, PRMT8, PRR16, PTPN13, PYY, QKI, RPA1, RPL39L, RTN3, SPTAN1, SRC, SUV39H1, TAF6,
TATDN2, TCF12, TIMP3, TM2D3, TMCO1, TNPO2, TSSK2, TWF2, YRDC, ZCCHC24, ZNF132

Gene list: CPC012 NEU 24H-BRD-K68202742 (trichostatin a)-10.0
